Genes Changed In Endothelial Cells Of R6/2 Vs WT PMID32681824
Homo sapiens, Enrichr library HDSigDB Human 2021

Study: PMID:32681824
Set type: gene signatures collected for Huntington's disease research
Resource: https://www.hdinhd.org/

Genes (460):
ID3, PRKCE, MACF1, RABGAP1L, MT-CO3, RORA, TTC3, PHLPP1, MPRIP, OTUD7B, GLUD2, PENK, PTPRM, LRP1B, SELENOP, PRKG1, DLG2, ANO4, PPP2R5A, TCF4, SLC39A10, MT-ND2, MT-ND1, ADAM23, ATP2B1,
PLLP, NLGN1, KDM5D, CGNL1, CAMK2N1, UCHL1, ARHGEF28, PPP4R1, BRWD1, NEGR1, EPC1, RBMS1, H3-3A, SGCZ, FAM193A, SSR1, CFH, AFDN, CCDC12, MAP4K3, PDE4D, TBC1D4, SCG2, USP46, EDIL3,
PITPNC1, SOX5, HECTD1, LMO2, SRSF5, MON2, PDGFD, TRIP12, GPM6A, PPIB, RAPGEF5, GHR, PTPRB, ST6GAL1, SYNE1, ARID2, AUTS2, CST3, ADGRL3, PDE10A, ATXN7L1, SCN4B, GRIA2, ERC1, ATP10A,
ESYT2, APLP2, PSAP, GRM3, RFX7, UBE2E3, GMDS, ZNF644, LRMDA, PRKCH, KLF7, DDX50, SGMS1, STXBP1, BSG, ATXN1, ENPP2, RB1, PRRG1, BRAF, BAZ2B, GHITM, AP3S1, CADM2, PPIA,
B3GALT1, MT-CO1, CDK13, BBIP1, CCDC85A, XPR1, TSPAN13, TCF12, FUT8, TJP1, HERC1, MEF2C, SENP7, UBC, TANC2, RALGAPA1, CAMK4, TSHZ2, EIF1, ERC2, SPARCL1, CDH2, SDCBP, PDE8B, KDM5C,
ARL15, AKAP6, ATP5F1A, COLEC12, NRG1, LRRC4C, HSPA5, LRBA, PIK3C2A, RUNDC3B, PCDH10, ARHGEF12, UBE2G1, SIAH1, CNOT6L, SEMA6A, CNTN5, EFR3B, LRRTM4, GABRB3, HIP1, ARHGAP18, RNF213, APOD, GCNT2,
DENND1A, KLHL2, NR3C2, PHACTR1, TIMP3, MOB3B, CSNK1A1, KCNIP4, NXPE2, DOCK9, LEF1, PLTP, RDX, UBN2, GPM6B, ELF1, CHST11, MAST4, ANKHD1-EIF4EBP3, PHF3, CDH18, PREX2, GABRD, SUCLA2, HSPA8,
SHOC2, COX8A, MAP3K1, YPEL2, MAP1B, TCF7L1, MYL12B, SPATA6, CSPP1, DDX17, PDE7B, PMEPA1, EPN2, DIAPH2, NGEF, RAB6D, TPR, CNOT4, CHFR, HS6ST3, RBFOX2, ABCC4, MYO1D, GPR146, AGMO,
H3-5, CNTN4, SPNS2, NCOR1, STRN, KMT2E, TBK1, DDX5, ECI2, TMTC2, HBD, RBM26, PCP4, STK24, NRGN, GPCPD1, DCC, RETREG1, NRXN1, SMG6, THSD7A, SCAPER, UBE3A, AP1S2, LDHA,
PTPRJ, APOE, NBEAL1, GPC6, PSMA3, GLUL, AHCYL2, LINGO2, GRB14, ZNF608, CACNA1A, RALYL, ROBO2, ADCY5, RTN1, PSPC1, ZMYND11, USP34, GPR88, DENND5B, GPATCH8, HRAS, LSAMP, HIPK3, PTBP3,
CPD, NRDC, UBR1, KIF5B, STX3, PCDH9, ZNF106, RHOA, CKB, MAGI2, LUZP1, SETX, CSNK1G3, SMARCA2, PARD3, ZDHHC17, TMCO1, ARHGEF1, PI4KA, SPARC, ALAS1, BCAR3, RSF1, ATP13A5, PARVB,
ASXL2, RICTOR, PPP2R3A, PRDM16, NBEA, SLC24A3, CADM1, NPLOC4, SNTG1, MBNL1, UBL5, HBB, ERBIN, PSIP1, AKAP9, DIP2C, CNTNAP2, RHOBTB1, TATDN1, ARHGAP21, NFIB, DBP, MBNL2, PPIG, HNRNPA2B1,
SUSD6, NUMB, AREL1, AKAP10, CCND3, NUFIP2, INO80D, STAG1, PLCL1, RGS7BP, RSRP1, ARHGAP31, TSPAN7, UIMC1, EPAS1, SRRM2, TMCC1, TTR, ELP4, IGF1R, NSD3, VPS13B, KAT6A, ATP6V1H, RCAN2,
BEX1, STOX2, MT-CO2, CCDC141, MT-ND4, KCND2, STXBP5L, WIPI2, CD200, NCAM2, PLP1, MT-ATP6, TXLNG, RAB6A, PCLO, CACNA1E, MYO10, PLXDC2, FNBP1L, ARHGEF2, PIK3CA, MT-CYB, LAPTM4A, ARHGAP29, BRI3,
CSGALNACT1, DESI2, COBLL1, CALR, FRMD4B, FOXP1, HEXA, SLCO2B1, RAB6C, ITPR2, ABCG2, TNRC6C, STMN3, ITIH5, SERINC3, ACAP2, CELF2, PCNX1, GRIP1, ATF7IP, PTMS, KITLG, SHANK3, TTC28, RAPGEF1,
ALDH2, PDE8A, ATP2A2, LIN52, ZWINT, FILIP1, NR1D1, PALMD, ITM2A, PPP1R9A, UBB, OSBPL9, PPFIBP1, LDLRAD3, GAB1, RAP1A, MAT2A, ST6GALNAC3, AKAP8L, SERINC1, VAPA, YWHAE, RUNX1T1, TMSB4X, MIB1,
MICU2, DDX24, MFF, GRM7, TSC22D3, PCSK1N, MT-ND3, RPS8, GLUD1, CBFA2T3, BEX2, SMCHD1, ARHGAP26, AKT3, TMEM158, ARFGEF1, PELI2, SRGAP2, ANKS1B, PLXNA2, ANK2, FTO, HMOX2, MBOAT2, IREB2,
DLC1, NXPE4, UBE2H, LMNTD1, RASAL2, FBXL17, HMCN1, PROS1, TBC1D5, HNRNPDL, CORO2B, RTN3, RGS9, ABR, NCOA1, MAGI3, MARF1, RABGAP1, VPS13A, PCP4L1, MYL12A, KMT5B, ANKHD1, ZC3H7A, MECOM,
SORBS1, GNB1, SPOCK2, CACNB2, CCNY, NEDD4L, PDGFB, IL1RAPL1, ANKRD13C, SF3B2
